CRCGN008_HEPG2_24H:I11
Homo sapiens, Harmonizome dataset Carcinogenome Chemical Perturbation Carcinogenicity Signatures

1,1-dibutyl-2-oxohydrazine 1.34 um perturbation at 24 h in HEPG2 (Carcinogenome)

Set type: small molecule perturbation
Association: gene-small molecule perturbation associations by differential expression of gene following small molecule perturbation
Measurement: gene expression by L1000 assay

Increased expression (49):
PPP1R13B, EAPP, DYNLT3, ABCC5, PPARG, GPER1, FZD7, RRS1, MBOAT7, CHN1, GNA15, EGR1, PLSCR3, ELAPOR1, TXNL4B, CEMIP2, FCGR2B, RNF167, NLGN4X, FCGR2A, ARSA, ANO1, LIPF, CLEC5A, CHAC1,
TLR4, FPR2, FSD1, PSIP1, AXIN1, WDTC1, ADAMTS5, KAT6A, KRT2, NPDC1, CDIPT, ATP4B, P2RY14, MBIP, CBLIF, DCUN1D4, FFAR2, FGL2, CLEC4A, ZNF180, RAP1GAP2, CACNB3, LOC124905743, TLR1

Decreased expression (38):
LDHD, CCNB2, SOAT2, HACD3, CASP3, TRIB3, ZMIZ1, PLK1, IARS2, TARBP1, GNAS, PRPF4, MTA1, OXA1L, FBXL12, HSPA8, SNX11, MACF1, ERC2, NBPF19, TXNDC9, WASHC4, NRIP1, CASP7, ERO1A,
RNF111, IMMT, NTAQ1, NLRP4, ZNHIT3, RARS1, TRIP4, NGF, CD58, NBPF10, FGF17, ZBTB5, FOXC1
